PDGFRA ACTIVEMUTANT HUMAN GSE17743 SAMPLE 1891
Homo sapiens, KEA3, kinase perturbations GEO library

Content: genes that change after a single kinase is perturbed (GEO study)

Genes (313):
ACVRL1, ADAMTS5, ADAP2, ADCY2, ADCYAP1R1, AHNAK, AK4, ALCAM, ALOX5AP, AMFR, AMIGO2, AMPH, ANGPT1, ANXA1, AR, ARL4A, ASTN1, BCAT1, BHLHE40, BLNK, BMP2, BNIP3, C12orf75, C1QTNF5, C1QTNF7,
C3, C3AR1, CACNA2D1, CACNB2, CADM1, CAPG, CCDC68, CCL15-CCL14, CCL8, CCND1, CCR1, CD163, CD36, CD58, CD84, CDK6, CDKN2A, CDKN2B, CEBPA, CENPW, CFI, CHL1, CHODL, CLEC14A, CLIC6,
CNTN1, COL14A1, COL1A1, COL4A6, COL6A3, COLEC12, CRMP1, CSRNP3, CTHRC1, CTSZ, CXCR4, CYAT1, CYBB, CYP4X1, CYTIP, DIPK1B, DKK3, DLGAP1, DLK1, DOCK2, DOCK4, DPYSL3, DSC2, DSG2, EDNRA,
EDNRB, ELAPOR2, EMB, ENO2, EPB41, EPB41L3, EPDR1, ERAP2, F13A1, F3, FABP4, FAM107B, FAM13C, FAM171A1, FAM171B, FAM174B, FBLN5, FCGR1BP, FCGR2A, FCGR2C, FCGR3A, FERMT1, FGD4, FGF13, FLJ30901,
FN1, FNBP1L, FNDC5, FOLR2, FSCN1, FST, FZD8, GALNT17, GAS1, GATA6, GATM, GGH, GGTA1P, GLRB, GNAI1, GNG11, GPC4, GPD2, GPM6B, GPR34, GPR37, GREM1, GSTT1, GULP1, GUSBP11,
H1-2, H2AC6, HAVCR2, HEPH, HLA-DRB4, HMOX1, HOPX, HSD11B1, HSPB8, HSPG2, ID4, IGFBP2, IGFBP6, IGHA1, IGHA2, IGHM, IGHV4-31, IGK, IGKC, IGKV1-5, IGKV1OR2-108, IGKV4-1, IGL, IGLC7, IGLL3P,
IGLV1-36, IGLV1-44, IGLV2-11, IGLV2-23, INHBA, ITGA2, ITGAM, ITM2A, JCHAIN, JUN, KALRN, KIAA1217, KIF5C, KLHL13, LAMB1, LGI2, LOC100505584, LOC100510495, LOC389831, LOC643733, LOC652493, LPAR1, LPCAT1, LRRC17, LRRN1,
LTBP2, LYVE1, LYZ, MAFB, MAN2A1, MARCKS, MARCKSL1, MECOM, METRNL, MFSD6, MLIP, MORC4, MS4A4A, MS4A7, MSRB3, MT1E, MT1F, MT1H, MT1HL1, MT1X, MT2A, MXRA5, MYO1B, NANOS1, NDNF,
NID2, NINJ1, NLGN1, NPAS3, NPDC1, NPNT, NR1D2, NRCAM, NTN4, NUDT11, OGN, PCDH12, PCDH9, PCDHA2, PCDHB16, PCDHB2, PCDHB5, PDGFC, PDGFD, PDGFRB, PDK1, PDP1, PDPN, PEAR1, PECAM1,
PGM2L1, PGR, PIK3AP1, PKIA, PLAG1, PLCB4, PLCXD3, PLOD2, PLTP, PLXNC1, PMP22, PNMA2, POSTN, PRAG1, PRKCB, PRRG4, PRRX1, PTN, RAB27B, RAI14, RAI2, RALGPS2, RAPGEF5, RASIP1, RGMA,
RGS5, RNASE1, RND3, RNF150, ROBO1, RRAGD, RTN1, S100A10, S100A16, S1PR3, SAMSN1, SCD, SCHIP1, SCUBE3, SDK1, SEMA6D, SERPINA1, SERPINE2, SFRP2, SH3BP4, SHISA2, SLC16A1, SLC16A3, SLC44A5, SLFN11,
SNCAIP, SOCS3, SOD3, SPESP1, SPP1, SRPX, ST8SIA4, STAB1, STEAP3, SWAP70, SYNJ2, SYT1, TBC1D4, TCEAL7, TENT5A, TGIF1, THBS4, THSD7A, TK1, TLR1, TLR4, TMEM140, TMEM163, TMTC1, TNFRSF1B,
TNFSF13B, TRD, TRDV3, TSHZ3, TSPAN33, TWIST1, TYRP1, USP53, VLDLR, VSIG4, WNT5A, ZDHHC2, ZFPM2
